# Myst Acetyltransferases Kat6A Arrests GSE108244 1

Organism: Mus musculus
Source: Enrichr library RNAseq Automatic GEO Signatures Mouse
Set type: genes differentially expressed between conditions of a GEO RNA-seq study

Up-regulated or higher (250):
Abtb2, Acbd5, Acsl3, Actn2, Adarb1, Akap1, Ap1ar, Apex1, Apobec1, Arel1, Asb2, Atp6v0a1, B4galt4, Bach2, Bcat1, Bltp3a, Bnip3l, Btg1, Btrc, Camk2b, Cask, Casz1, Ccbe1, Cd38, Cdc42ep4,
Chst3, Cnn3, Cobll1, Col13a1, Cpm, Crtc3, Ctnnb1, Ctsl, Cyp51, D630045J12Rik, Dennd5b, Dgke, Dlg2, Dock9, Dusp16, Ecsit, Egr1, Egr2, Elof1, Elovl4, Enc1, Endou, Eno1, Eno3, Enpp3,
Epb41l5, Ephx1, Erc1, Ercc3, Ets1, Eya1, Ezh2, Ezr, Fam53b, Fam78b, Fbxl5, Fcrla, Fdps, Fgd4, Fgd6, Fgfr2, Fhod3, Fos, Frat2, Fyn, Gadd45g, Gdf11, Gfi1, Gimap4, Gja1,
Gja3, Gk5, Glcci1, Glrx5, Glul, Gm10275, Gm12057, Gm15500, Got1, Gpam, Gpat4, Gphn, Gpr12, Grip1, Gvin4, Hdac9, Hivep3, Hlx, Hmbox1, Hmga1, Hmgcr, Hmgcs1, Hmgn3, Hoxb7, Hoxb8,
Hs3st3b1, Hspa1b, Hvcn1, Ier5, Ifrd1, Il33, Il6st, Inppl1, Irag2, Irf4, Jam2, Jmy, Kcnf1, Kctd10, Kdm5b, Kif19a, Klhdc2, Klrb1a, Ktn1, Ldha, Lef1, Lgr5, Lipg, Lmo4, Lrig1,
Lss, Man1c1, Map1lc3b, Map2, Marcksl1, Matcap2, Mboat2, Mfhas1, Mgarp, Mrc1, Mreg, Msmo1, Mturn, Myb, Myzap, Ndrg1, Nedd9, Neil1, Npepps, Nr3c2, Nrgn, Nt5c2, Ntng2, Oaf, Odc1,
Osbp2, Otub2, Pax5, Pdia6, Peg10, Per1, Pgam1, Pgk1, Pkm, Pknox1, Plekha5, Plekhh1, Pmaip1, Pmvk, Ppp1ccb, Prkaa2, Prkca, Prkcg, Prrc1, Ptpdc1, Ptpn1, Rab3ip, Rap2a, Rcor1, Rdh10,
Rdh11, Reln, Rhob, Rhoq, Ro60, Rpl6, Rps10, Rps7, Rpsa, Rragd, Rras2, Scarb1, Scd1, Scd2, Sdk1, Sema6d, Septin11, Serinc5, Serpinb1a, Sesn2, Siral2, Skap1, Slamf7, Slc12a2, Slc1a4,
Slc30a4, Snx13, Snx25, Sorl1, Sowahc, Sox4, Spire1, Spry4, Sqle, Srebf1, Srebf2, Srsf9, St3gal6, Stac, Stk38l, Stom, Sulf2, Susd3, Synj2, Tanc1, Tfdp2, Tgfbrap1, Tmem108, Tmem132e, Tmem236,
Tmem243, Tmem97, Tmprss3, Tmtc4, Tnfrsf19, Tnnt2, Tpi1, Traf4, Trib2, Trim24, Tsc22d1, Ttll11, Ube2a, Ube2h, Umod, Unc119b, Utp14b, Vat1, Vcl, Wdtc1, Xpc, Zdhhc8, Zfat, Zfp36l1, Zfp654

Down-regulated or lower (250):
Klf10, Grk2, Cebpb, Acsbg1, Gpr132, Pik3cg, Gna15, Nlrc4, Fgf11, Rag1, Ltbp4, N4bp3, Cuedc2, Abracl, Raet1e, Tep1, Usb1, Myo1d, Abi3, Capg, Amz1, Renbp, Lsp1, Rassf5, Pik3r5,
Jade2, Fermt3, Apobec3, Parvg, Cd2, Unc93b1, Ptp4a3, Sla2, Grn, Adcy7, Arhgap4, Dusp6, Lrrc75a, Aldh3b1, Adss1, Treml2, Nfam1, Sh2b3, Tm6sf1, Pla2g15, Tnfaip8l2, Ceacam1, Tanc2, Vim, Cpt1a,
Slc28a2, Il2rg, Rasgrp2, Med13l, Cd86, Rrbp1, Pink1, Fgd2, Arid5a, Arhgap9, Kif21b, Fxyd5, Il6ra, Ass1, Ddx19b, Zbtb7b, Gbp3, Inf2, Arid3a, Atp2a3, Icam1, Mfng, Fcgr3, Il10ra, Acy1,
Coro1a, Rgs14, Pou2f2, Prex1, Tapbp, Sema3g, Sipa1, Spin1, Trim30a, Arhgef6, Cdkn2a, Lactb, Serhl, Limk1, Tubb2b, Man2b2, Trim21, Rnasel, Dnah5, Ap1g2, Tlr9, Napsa, Skap2, Pura, Akap17b,
Sp100, Egfl7, Gpx1, Itga4, Rac2, Psap, Fes, Cdh17, Sh3tc1, Cyth4, Psd4, Dennd3, Ppp1r18, Arhgef18, Txnrd1, Adgrl2, Myo15b, Ifi30, Parp3, Myo7a, Cacna1f, Csrnp1, Bcl7c, Pkd1l3, Card9,
Ablim1, H6pd, Cd84, Prpf40b, Itgal, Elk3, Tmt1a, Mpeg1, P2ry13, 1700048O20Rik, Gramd2b, Tuba4a, Cln6, Hip1r, Myo1g, Ripk3, Vsir, Bin1, Foxred2, Sema6b, Alpl, Ifit2, Cfp, Bcl9, Sp110,
Fth1, Stk10, Zfp385a, Zbtb34, St3gal1, Tnfrsf1b, Sox12, Igip, Pld4, Abcc1, Akna, Akap13, Lgals1, Ptgir, Pstpip1, Tspan32, Alox5ap, Trex1, Mlkl, Orai2, Lgmn, Tnfaip8, Neurl3, Sfxn3, Plcg2,
Flot1, Begain, Dstyk, Slc29a3, Itpripl2, Eci2, P2ry12, Sp140, Traf3ip3, Cyp4f18, Cd52, Mndal, Slc43a3, Casp8, Myo18a, Angptl4, Trpv2, Ly6d, Ldlrap1, Gfi1b, Ppp1r13b, Ifi206, Cd79b, Vps18, AIM1,
Lgalsl, AB124611, Tspoap1, Slc25a45, Slfn10, Csf2rb, Siae, Inpp5d, Sh2d3c, Dusp5, Rabgap1l, Plpp2, Slc75a1, Pik3r6, Abcb1b, Slc43a2, Nudt14, Nbeal2, P2rx7, Fmnl1, Map3k9, Plac8, Esyt1, Gsap, Rps6ka1,
Lrrn4, Tk1, Sash3, Sytl1, Shb, Lasp1, Plekha1, Cpped1, Cdk2ap2, Csf2rb2, Plcb2, Nuak1, Rassf2, Tal1, Tut4, Milr1, Cyb5r1, Gnpda1, Dock10, Was, Pck2, Mzb1, Csf1r, Ell3, Nfatc1

Study: GSE108244
